AE-09-IN08_0.01uM
Homo sapiens, Harmonizome dataset NIBR DRUG-seq U2OS MoA Box Gene Expression Profiles

Dose=0.01uM, 5-(2-Phenylpyrazolo[1,5-a]pyridin-3-yl)-1H-pyrazolo[3,4-c]pyridazin-3-amine, ERK2 Inhibitors;ERK1 Inhibitors targeting MAPK1, MAPK3 (Novartis, 11493598)

Link: https://pubchem.ncbi.nlm.nih.gov/compound/11493598
Set type: drug perturbation
Association: gene-drug perturbation associations by differential expression of gene following drug perturbation
Measurement: gene expression by RNA-seq

Increased expression (43):
- PPDPF (pancreatic progenitor cell differentiation and proliferation factor)
- FBXW5 (F-box and WD repeat domain containing 5)
- APRT (adenine phosphoribosyltransferase)
- RPL31 (ribosomal protein L31)
- PSMD12 (proteasome 26S subunit, non-ATPase 12)
- HSPB1 (heat shock protein family B (small) member 1)
- LGALS1 (galectin 1)
- ELOB (elongin B)
- RPS15 (ribosomal protein S15)
- KRT17 (keratin 17)
- COX6B1 (cytochrome c oxidase subunit 6B1)
- RPS5 (ribosomal protein S5)
- MYL2 (myosin light chain 2)
- UBE2C (ubiquitin conjugating enzyme E2 C)
- VAPA (VAMP associated protein A)
- TECR (trans-2,3-enoyl-CoA reductase)
- NDUFB7 (NADH:ubiquinone oxidoreductase subunit B7)
- PGP (phosphoglycolate phosphatase)
- MFGE8 (milk fat globule EGF and factor V/VIII domain containing)
- RPL18 (ribosomal protein L18)
- RPL37A (ribosomal protein L37a)
- HSP90AB1 (heat shock protein 90 alpha family class B member 1)
- GAPDH (glyceraldehyde-3-phosphate dehydrogenase)
- RUVBL2 (RuvB like AAA ATPase 2)
- C19orf33 (chromosome 19 open reading frame 33)
- DMAC1 (distal membrane arm assembly component 1)
- BLVRB (biliverdin reductase B)
- TIMP1 (TIMP metallopeptidase inhibitor 1)
- POLR2F (RNA polymerase II, I and III subunit F)
- CST3 (cystatin C)
- SNRPB (small nuclear ribonucleoprotein polypeptides B and B1)
- SEC14L5 (SEC14 like lipid binding 5)
- NDUFS5 (NADH:ubiquinone oxidoreductase subunit S5)
- UBB (ubiquitin B)
- TPM2 (tropomyosin 2)
- RPL8 (ribosomal protein L8)
- POLR2L (RNA polymerase II, I and III subunit L)
- RPL18A (ribosomal protein L18a)
- MICOS13 (mitochondrial contact site and cristae organizing system subunit 13)
- RPS18 (ribosomal protein S18)
- RPLP2 (ribosomal protein lateral stalk subunit P2)
- AIFM2 (AIF family member 2, ferroptosis suppressor)
- HHATL (hedgehog acyltransferase like)

Decreased expression (12):
EMC10, GGH, GOPC, SMG1, LRRC37B, PON2, CDC42SE1, TIMP3, SF3B6, TARDBP, LCOR, PXMP2
